CPC006 A549 6H-curcumin-48.0
Homo sapiens, Enrichr library LINCS L1000 Chem Pert

Set type: genes differentially expressed after treatment with a drug or compound
Resource: https://clue.io/

Up-regulated or higher (50):
- ANAPC5 (anaphase promoting complex subunit 5)
- ANKRA2 (ankyrin repeat family A member 2)
- ASCL1 (achaete-scute family bHLH transcription factor 1)
- ATOSB (atos homolog B)
- BSPRY (B-box and SPRY domain containing)
- CD44 (CD44 molecule (IN blood group))
- CD52 (CD52 molecule)
- CDK10 (cyclin dependent kinase 10)
- CHRNA3 (cholinergic receptor nicotinic alpha 3 subunit)
- CXCR5 (C-X-C motif chemokine receptor 5)
- CYP2A7P1 (cytochrome P450 family 2 subfamily A member 7 pseudogene 1)
- DICER1 (dicer 1, ribonuclease III)
- DTL (denticleless E3 ubiquitin protein ligase adapter)
- DTNA (dystrobrevin alpha)
- FAM149B1 (family with sequence similarity 149 member B1)
- FEN1 (flap structure-specific endonuclease 1)
- FRMPD4 (FERM and PDZ domain containing 4)
- GULP1 (GULP PTB domain containing engulfment adaptor 1)
- HAVCR1 (hepatitis A virus cellular receptor 1)
- HSPH1 (heat shock protein family H (Hsp110) member 1)
- IGHM (immunoglobulin heavy constant mu)
- IL22RA1 (interleukin 22 receptor subunit alpha 1)
- ISL1 (ISL LIM homeobox 1)
- KCNK15 (potassium two pore domain channel subfamily K member 15)
- MAP2K2 (mitogen-activated protein kinase kinase 2)
- MEIS3P1 (Meis homeobox 3 pseudogene 1)
- MELK (maternal embryonic leucine zipper kinase)
- MT1G (metallothionein 1G)
- MTMR7 (myotubularin related protein 7)
- MVB12B (multivesicular body subunit 12B)
- NBR1 (NBR1 autophagy cargo receptor)
- NCR3 (natural cytotoxicity triggering receptor 3)
- NPEPL1 (aminopeptidase like 1)
- NPRL3 (NPR3 like, GATOR1 complex subunit)
- NRG1 (neuregulin 1)
- OSBPL1A (oxysterol binding protein like 1A)
- PAF1 (PAF1 component of Paf1/RNA polymerase II complex)
- PKLR (pyruvate kinase L/R)
- PRPF18 (pre-mRNA processing factor 18)
- REEP4 (receptor accessory protein 4)
- RPA1 (replication protein A1)
- RREB1 (ras responsive element binding protein 1)
- SERPINB13 (serpin family B member 13)
- SHTN1 (shootin 1)
- SOS2 (SOS Ras/Rho guanine nucleotide exchange factor 2)
- TBC1D1 (TBC1 domain family member 1)
- TCERG1 (transcription elongation regulator 1)
- UTP14A (UTP14A small subunit processome component)
- WNT7A (Wnt family member 7A)
- WSB2 (WD repeat and SOCS box containing 2)

Down-regulated or lower (53):
- AQP1 (aquaporin 1 (Colton blood group))
- HGFAC (HGF activator)
- BCR (BCR activator of RhoGEF and GTPase)
- BRCA2 (BRCA2 DNA repair associated)
- ERLIN1 (ER lipid raft associated 1)
- PPAT (phosphoribosyl pyrophosphate amidotransferase)
- IDH3A (isocitrate dehydrogenase (NAD(+)) 3 catalytic subunit alpha)
- RECK (reversion inducing cysteine rich protein with kazal motifs)
- BCAT1 (branched chain amino acid transaminase 1)
- GFPT1 (glutamine--fructose-6-phosphate transaminase 1)
- RFX5 (regulatory factor X5)
- RLBP1 (retinaldehyde binding protein 1)
- MAPKAPK2 (MAPK activated protein kinase 2)
- TMCO1 (transmembrane and coiled-coil domains 1)
- ATXN1 (ataxin 1)
- ASGR2 (asialoglycoprotein receptor 2)
- AHCYL2 (adenosylhomocysteinase like 2)
- CCND3 (cyclin D3)
- NALF2 (NALCN channel auxiliary factor 2)
- CRCT1 (cysteine rich C-terminal 1)
- WASHC5 (WASH complex subunit 5)
- HDAC4 (histone deacetylase 4)
- EHBP1 (EH domain binding protein 1)
- CUL4A (cullin 4A)
- PVR (PVR cell adhesion molecule)
- NGRN (neugrin, neurite outgrowth associated)
- P2RY14 (purinergic receptor P2Y14)
- NR2E3 (nuclear receptor subfamily 2 group E member 3)
- SKP1 (S-phase kinase associated protein 1)
- GCAT (glycine C-acetyltransferase)
- LRRC15 (leucine rich repeat containing 15)
- APOC4 (apolipoprotein C4)
- CHN2 (chimerin 2)
- CARMIL1 (capping protein regulator and myosin 1 linker 1)
- ATXN7L1 (ataxin 7 like 1)
- HERC2P3 (HERC2 pseudogene 3)
- AMDHD2 (amidohydrolase domain containing 2)
- DAP (death associated protein)
- IDH2 (isocitrate dehydrogenase (NADP(+)) 2)
- RBCK1 (RANBP2-type and C3HC4-type zinc finger containing 1)
- CELF2 (CUGBP Elav-like family member 2)
- RHOV (ras homolog family member V)
- NUS1P3 (NUS1 pseudogene 3)
- TSR3 (TSR3 ribosome maturation factor)
- P2RY2 (purinergic receptor P2Y2)
- IPO7 (importin 7)
- RAB27A (RAB27A, member RAS oncogene family)
- AP3S2 (adaptor related protein complex 3 subunit sigma 2)
- LINC00652 (long independently transcribed non-coding RNA 652)
- CDHR1 (cadherin related family member 1)
- SATB1 (SATB homeobox 1)
- CD68 (CD68 molecule)
- GTF2E2 (general transcription factor IIE subunit 2)
